Gene set: LJP005 PC3 24H-WZ-3105-0.12
Species: Homo sapiens
Database: Enrichr library LINCS L1000 Chem Pert
Set type: genes differentially expressed after treatment with a drug or compound
Resource: https://clue.io/

Up-regulated or higher (138):
MAP7, VAMP1, CD24, CXCL14, NEFH, CDKN1B, H2BC21, ETS2, RNASE1, KLK2, FNBP1, STOM, WT1, CD59, SOX17, RYBP, MAGEA6, NEFL, TARP, ASS1, SELENBP1, PTPRC, NCF4, RGS5, CALD1,
TMEM87A, SDC2, CXCL2, CLU, TRBC1, IKZF1, SERPINI1, CD52, RGS16, PLA2G7, ATP6V0B, MAFF, CLDN3, CHAC1, IGHM, SELENOP, GREM1, ADM, CDKN1A, COASY, TFF1, ARG2, H2BC12, HLA-E, MMP9,
CCNB2, TNFAIP3, PRKACB, SCGB2A2, STK17A, S100A4, ERP44, NTRK2, H2BC8, GUCY1A1, DDIT4, HBB, ENC1, PTGER4, H2BC7, SCGB1D2, ZFP36, LAMP5, SLC5A6, MICAL2, H1-2, CPE, LCP1, SLC2A3, EDN1,
IL7R, GPNMB, SPON2, SRGN, ACKR3, CDH1, H2BC12L, H2BC6, KRT23, PRNP, CD53, SLC35D1, LTF, PPP1R16B, CD3D, BCL11A, KLK3, IFRD1, H2AC6, GLIPR1, DCLK1, PRG2, RSRP1, PDIA3, PTGS2,
GADD45B, IGFBP3, COL4A5, HBEGF, VLDLR, ZFP36L2, GSN, TCEA2, CD36, FILIP1L, HSD17B6, SPINT1, CXCL8, DUSP1, CD2, COL1A1, LMO3, H3C10, SPARCL1, ALDOC, RUNX1, H2BC5, RNF11, KRT14, CLDN8,
INHBA, ADAMTS1, MS4A12, NDRG1, ATF3, LAPTM5, GNPTAB, A2M, HBD, ADAMDEC1, TACSTD2, SERINC5, ATP1B1

Down-regulated or lower (66):
- KYNU (kynureninase)
- SRSF1 (serine and arginine rich splicing factor 1)
- KDELR3 (KDEL endoplasmic reticulum protein retention receptor 3)
- RWDD2B (RWD domain containing 2B)
- HDAC6 (histone deacetylase 6)
- NDUFAF3 (NADH:ubiquinone oxidoreductase complex assembly factor 3)
- POP5 (POP5 ribonuclease P/MRP subunit)
- IFIT1 (interferon induced protein with tetratricopeptide repeats 1)
- SVIL (supervillin)
- AKR1C2 (aldo-keto reductase family 1 member C2)
- RNASEH2A (ribonuclease H2 subunit A)
- RPP38 (ribonuclease P/MRP subunit p38)
- AURKB (aurora kinase B)
- IFRD2 (interferon related developmental regulator 2)
- RFC5 (replication factor C subunit 5)
- SPATS2L (spermatogenesis associated serine rich 2 like)
- CPD (carboxypeptidase D)
- CIT (citron rho-interacting serine/threonine kinase)
- CCNA2 (cyclin A2)
- PPP2R3C (protein phosphatase 2 regulatory subunit B''gamma)
- SYNCRIP (synaptotagmin binding cytoplasmic RNA interacting protein)
- GATM (glycine amidinotransferase)
- ASPH (aspartate beta-hydroxylase)
- DENND2D (DENN domain containing 2D)
- AKR1C3 (aldo-keto reductase family 1 member C3)
- IFI44L (interferon induced protein 44 like)
- EIF5 (eukaryotic translation initiation factor 5)
- DMAC2L (distal membrane arm assembly component 2 like)
- THTPA (thiamine triphosphatase)
- CDH2 (cadherin 2)
- MRPL12 (mitochondrial ribosomal protein L12)
- TAGLN2 (transgelin 2)
- AKR1B10 (aldo-keto reductase family 1 member B10)
- IMPA2 (inositol monophosphatase 2)
- EMG1 (EMG1 N1-specific pseudouridine methyltransferase)
- MRPS16 (mitochondrial ribosomal protein S16)
- GALE (UDP-galactose-4-epimerase)
- PIGP (phosphatidylinositol glycan anchor biosynthesis class P)
- ASCC3 (activating signal cointegrator 1 complex subunit 3)
- RPL39L (ribosomal protein L39 like)
- COG4 (component of oligomeric golgi complex 4)
- DKK1 (dickkopf Wnt signaling pathway inhibitor 1)
- TUBB2B (tubulin beta 2B class IIb)
- NIPSNAP1 (nipsnap homolog 1)
- SLC29A1 (solute carrier family 29 member 1 (Augustine blood group))
- BACE2 (beta-secretase 2)
- COG2 (component of oligomeric golgi complex 2)
- TCFL5 (transcription factor like 5)
- DHFR (dihydrofolate reductase)
- SERPINE2 (serpin family E member 2)
- POLA1 (DNA polymerase alpha 1, catalytic subunit)
- CDK4 (cyclin dependent kinase 4)
- ANXA10 (annexin A10)
- TIMM8B (translocase of inner mitochondrial membrane 8 homolog B)
- S100A2 (S100 calcium binding protein A2)
- GSTA4 (glutathione S-transferase alpha 4)
- CASP8AP2 (caspase 8 associated protein 2)
- ABCC3 (ATP binding cassette subfamily C member 3)
- MCM7 (minichromosome maintenance complex component 7)
- SLC37A4 (solute carrier family 37 member 4)
- ENOSF1 (enolase superfamily member 1)
- AKR1C1 (aldo-keto reductase family 1 member C1)
- JADE2 (jade family PHD finger 2)
- TMPO (thymopoietin)
- TPGS2 (tubulin polyglutamylase complex subunit 2)
- CEP55 (centrosomal protein 55)
